BRD-K93747373_HG-5-113-01_HA1E_24_h_3.33_um
Homo sapiens, Harmonizome dataset LINCS L1000 CMAP Signatures of Differentially Expressed Genes for Small Molecules

Set type: small molecule perturbation
Association: gene-small molecule associations by differential expression of gene following small molecule perturbation
Measurement: gene expression by L1000 assay

Increased expression (24):
- 1060P11.3
- ABCC5 (ATP binding cassette subfamily C member 5)
- CAMK2N1 (calcium/calmodulin dependent protein kinase II inhibitor 1)
- ELK3 (ETS transcription factor ELK3)
- FAS (Fas cell surface death receptor)
- FBN2 (fibrillin 2)
- GARRE1 (granule associated Rac and RHOG effector 1)
- GATA3 (GATA binding protein 3)
- GNLY (granulysin)
- GSTZ1 (glutathione S-transferase zeta 1)
- H2BC12 (H2B clustered histone 12)
- HOPX (HOP homeobox)
- IGHM (immunoglobulin heavy constant mu)
- IGKC (immunoglobulin kappa constant)
- IGKV1-5 (immunoglobulin kappa variable 1-5)
- IGKV3-20 (immunoglobulin kappa variable 3-20)
- JADE2 (jade family PHD finger 2)
- KRT6B (keratin 6B)
- NELL2 (neural EGFL like 2)
- NETO2 (neuropilin and tolloid like 2)
- POSTN (periostin)
- RGS2 (regulator of G protein signaling 2)
- SIRT3 (sirtuin 3)
- SLAMF7 (SLAM family member 7)

Decreased expression (49):
ACSL3, ADAM12, AKAP12, ATP1B1, BEX3, C3, CADM1, CCL2, CCL20, CD24, CXCL12, CXCL8, DACT1, DHCR24, DHRS2, DLK1, EDN1, EIF5, ENC1, FERMT2, GREB1, HSPA8, ICAM1, IGFBP5, INSIG1,
KLF4, LCN2, MAPK13, MEIS1, MICAL2, MSLN, MSMO1, NFKBIA, NPR3, PAPSS2, PFKP, PLOD2, QPRT, RRM2, SCD, SPOCK2, TFRC, TGFBI, TNFAIP3, TNS3, TUBB6, UCP2, VCL, VLDLR
